Organism: Homo sapiens
Source: DSigDB
Evidence: expression signature from Connectivity Map microarrays

Down in PC3 cells (69):
ADAM19 CDC25C CCNA2 MCM10 CCDC15 SPRY4 NCAPD2 CASP6 LRP5 GUCY1B1 SORL1 HSPA1A SOX9 PSRC1 PCYOX1L SAXO6 CCNE2 ARL4C HOXB13 HPGD ID2 VDR PROS1 IGF2BP3 WWTR1
NES KIF18B PRAME ITPKB TMEM165 E2F8 CDC7 GRPR DTL MCAM GTSE1 LMNB1 TGOLN2 CDKN2C MED24 CBR3 DNA2 NR2F1 MKI67 GBA1LP FAM111A DLGAP5 HNMT HSPA1B NREP
BAG3 GGCX BUB1 SERPIND1 SUOX MGAT4B SNTB2 APP GUCY1A1 GBA1 CD59 SPRY1 MCM3 IFIT1 KIF20A SYNM SKP2 PIK3R3 CDCA3

Up in PC3 cells (236):
H4C15, DYRK3, IL23A, SERP1, MIR22, CALR, PRKCZ, SDF2L1, SLC33A1, BCL3, CCL20, NUCB2, VEGFA, MANF, DDIT3, DDIT4, C8orf44-SGK3, WARS1, CXCL6, FGF2, TGDS, CLDN1, S100P, TNFAIP3, STX5,
MAFF, EIF2AK3, SEC23B, FNDC3B, NFIL3, PNRC1, C1orf116, CCNA1, ATF4, H4C12, SEC24D, JUP, UPP1, MIR22HG, DNAJC12, UAP1, PMAIP1, PER2, PDIA4, INHBA, AKAP17A, FKBP14, CRELD1, GCLC, SLC7A11,
SEC31A, SLC7A5, JUNB, TGFB2, ATF3, ETS2, CD55, H4C14, KRT16, TMED7, ESRP1, GDF15, KRT17, PCK2, HSP90B1, H4C4, DNAJC1, IL33R, ELF3, PTGS2, TES, SAT1, HIVEP1, CARS1, CHAC1,
CALB1, NAMPT, CXCL2, RND3, MTHFD2, UBE2J1, KLF4, HAS2, IL11, CCNG2, MIS12, ATP6V0A2, IFRD1, RHOQ, CTH, AARS1, PTX3, SLC1A4, BDNF, AGR2, QKI, PGM3, IL6, KMO, TGIF1,
GARS1, BIRC3, MSTO1, EGFR, MNT, EDEM1, CREB3L2, SLC7A1, DNAJC6, FICD, CRELD2, FST, CLCF1, H4C6, ANG, UGDH, LAMB3, ASNS, H4C13, RAD9A, GADD45A, RNASE4, ETS1, KRT34, FERMT2,
DNAJC3, MOCOS, PPP1R15A, OPTN, WIPI1, GPRC5A, YRDC, CLIC4, NR4A2, CEBPB, DUSP1, STC2, PSAT1, HERPUD1, SCEL, YARS1, MSTO2P, SNRK, CDC6, NCF2, ARL14, NUPR1, FHL2, JUND, TMED7-TICAM2,
SEL1L, ITCH, MIR3652, KCNK1, XBP1, GTPBP2, H4C2, H4C3, SNHG17, CTBP2, OGT, CDR2, AREG, LDLR, TUFT1, IFI16, NIBAN1, FTSJ1, HSPA5, ARFGAP3, TNFRSF10B, MBNL2, H4C16, IGF1R, PTHLH,
ATP2B1, SHMT2, TMEM41B, PAWR, HMGCS1, SMOX, CSGALNACT1, RAPGEF2, FGFBP1, ELL2, TMEM50B, DUSP5, SQSTM1, LOC100653049, TSPYL2, TRIB3, SLC39A14, SLC30A1, DERL2, ADAMTS1, SLC3A2, ARHGEF2, KLF5, HMOX1, LIF,
HBEGF, SYT1, TMEM243, CBLB, H4C5, CDKN1A, CDK2AP2, SGK3, PIP5K1A, AMIGO2, TMEM39A, HYOU1, H4C1, AVPI1, H4C11, SETX, H4C8, ZNF804A, PJA2, GFPT1, BHLHE40, LARP6, CXCL3, AKAP12, ZNF165,
PVR, DNAJB9, H4C9, INSIG1, GJB3, ICAM1, HSPA13, CEBPG, PTPRR, CXCL8, JAG1

Compound: spiperone
